ritodrine
Homo sapiens, DSigDB

Evidence: expression signature from Connectivity Map microarrays

Up in HL60 cells (24):
- ADAM10 (ADAM metallopeptidase domain 10)
- AP1S1 (adaptor related protein complex 1 subunit sigma 1)
- API5 (apoptosis inhibitor 5)
- CCNE2 (cyclin E2)
- CD46 (CD46 molecule)
- CD86 (CD86 molecule)
- CPD (carboxypeptidase D)
- DDX3X (DEAD-box helicase 3 X-linked)
- DOCK4 (dedicator of cytokinesis 4)
- FTH1 (ferritin heavy chain 1)
- GNA13 (G protein subunit alpha 13)
- IL1B (interleukin 1 beta)
- IL24 (interleukin 24)
- KYNU (kynureninase)
- LMAN1 (lectin, mannose binding 1)
- MIR612 (microRNA 612)
- NEAT1 (nuclear paraspeckle assembly transcript 1)
- NR4A2 (nuclear receptor subfamily 4 group A member 2)
- NR4A3 (nuclear receptor subfamily 4 group A member 3)
- NXT2 (nuclear transport factor 2 like export factor 2)
- PTPN22 (protein tyrosine phosphatase non-receptor type 22)
- TAB2 (TGF-beta activated kinase 1 (MAP3K7) binding protein 2)
- THBS1 (thrombospondin 1)
- VCAN (versican)

Down in PC3 cells (4):
CCN2, ADRB2, CCN1, SERPINE1

Up in PC3 cells (35):
ABCA1, AKAP12, AQP3, BCL2A1, CD55, CEMIP, CREM, CTH, CXCL2, DMBT1, DUSP1, FAM131A, GPRC5A, GRAMD1B, HBEGF, IL11, IL33R, ISG20, LYPD3, MAP7, MMP16, PITPNC1, PMP22, PTGES, PTGS2,
PTHLH, S100P, SERPINB5, SLC16A3, SLC7A5, SMOX, STC1, TBL1X, TGFB2, WHRN
